Gene set: Preclinical Evaluation Azd2014 Castration GSE93897 2
Species: Mus musculus
Database: Enrichr library RNAseq Automatic GEO Signatures Mouse
Study: GSE93897
Set type: genes differentially expressed between conditions of a GEO RNA-seq study

Up-regulated or higher (250):
Prkce, Nectin1, Ptpro, Trem2, Tgfb2, Per2, Dock2, Parvg, Il10ra, Tardbp, Flt3l, Inhbb, Hspa8, Bcl2a1b, Cd3e, Clec12a, Pilra, Cd300a, Fam3c, Bbox1, Krt5, Lat2, Adgre1, Hmces, Myo1f,
Coro6, Msx2, Cdca7l, D730001G18RIK, H2-DMa, Rnaseh2b, Rgs4, Hcls1, Lgals3, Dock10, Per1, Pld4, Rac2, Csf1, Pnliprp1, Pdgfa, Dapl1, Etv5, Arhgap30, Cd48, Enho, Tmem121, Fcrl2, Ffar4, BC100530,
Adgrb1, Mal2, Hsd17b7, Cybb, Cd84, Arhgef19, Stbd1, Enc1, Lmo1, Macroh2a2, Rgs5, Cd68, Slc46a2, Scnn1g, Unc93b1, Nckap1l, Hspa2, Inpp5d, Gpnmb, Ramp1, Dcakd, Mllt6, Tmem154, Amer1, Ctsb,
Runx1, Gm45105, Ccdc3, Itgb2, Snx20, Mgst1, Gigyf1, Tcirg1, Zfp511, I830077J02Rik, Cd22, Scnn1b, Sf3a2, Cd300c2, Gpr183, Cd83, C1qa, Pak6, Cyth4, Slc8a3, Coro1a, Rassf9, Lpcat1, Tm6sf1, Ffar2,
Nckap5, Ms4a6c, Gfra1, Cebpb, Tmem119, Dapp1, Cd200r3, Dennd4b, Lama5, Cd3g, Cx3cr1, Dnpep, Npl, Arhgap25, Pou2f2, Tmprss6, Apobec1, Sall2, Rgs14, Slco2b1, Stab1, Synpo, Dclk1, Tifab, Rapsn,
Arhgap45, Fcgr2b, Dnmt3a, Dbp, Lgmn, Nfix, Bex2, Tedc2, Nfam1, Havcr2, Cyp4b1, Gimap3, Vav3, Cxcl13, Aoc2, Cadps, Abtb3, Osbpl3, Apoe, Chrnb1, Ccl12, Arhgap4, P2ry13, Gm6210, Gpr137b,
Otulinl, Tnfaip8l2, Gpr65, H2-Aa, Irf5, Tyrobp, Mpeg1, Slc11a1, Cpn1, Paqr7, Tmem86a, Rap2b, Rdh10, Csf1r, Adra2a, Spsb1, Siglech, Tbxas1, Ly86, Hsp90ab1, C130074G19Rik, Ets2, Rab3il1, Rdh1, Dapk2,
Rasal3, Ctnnd2, Lair1, Aldh3a1, Sirpa, Spop, Tlr12, Nkg7, Dbndd2, Lyl1, Tra2a, Ccl5, Lpar3, Itgax, Exoc4, Gadd45b, Amz1, Vsir, Mreg, Il33, Ugt1a1, St3gal4, Ncf1, Wdfy4, Resf1,
Man2a2, Cdhr1, Rgs10, C3ar1, Msr1, Mmp12, Fcgr3, Kcnj10, Ctss, Btk, Per3, Fgd2, Prpf40b, Cd74, Ccdc190, Padi4, Marcks, Gatm, Ly9, Fxyd6, Xcl1, Rara, C1qc, Tlcd5, Pnlip,
Aif1, Frem2, Pkib, Ppfia4, Ddah2, Srgap1, Fcer1g, Ms4a7, Phactr1, C1qb, Acacb, Tef, Hk3, Selplg, Trgc2, Lyz2, H2-Ab1, Evi2a, Laptm5, Itgae, Pamr1, Cd37, Ap1g2, Ntpcr, Sbsn

Down-regulated or lower (250):
Asb11, Gsdmc2, Ceacam1, Man2b2, Plpp5, Kbtbd11, 1810055G02Rik, Golm1, Ap2a2, Cers3, Smim1, Tspan15, A4galt, Mia3, Kcnq1, Polr3g, Ccdc127, Spcs3, Gm13690, C2cd2l, Sumf1, Rpa1, Slc25a48, Frmd4b, Mapk1,
Ikbip, Vav2, Gale, Arfgap3, Ndfip1, Aldh6a1, Ap3s1, Galnt10, Gmds, Zbtb16, Prrc1, Clcn3, Por, Rftn2, Asah1, Tspan33, Slc28a3, Scd3, Abcg5, Rab3d, Pdxdc1, Hsdl2, Dnm2, Cilk1, Cmbl,
Sort1, Acox1, Ybx3, Sptlc2, Muc20, Acaa2, Scmh1, Gsdmc3, Atp6ap2, Tspan8, B3galt2, Tmprss2, Cdcp3, Depdc5, Entpd2, Dhcr24, Lrpap1, Suco, D630045J12Rik, Yipf5, Serinc3, Setd3, Nfil3, Morf4l2, Clcn2,
Ticam1, Llgl2, 9930012K11Rik, Fcgbp, Msmo1, Kat14, Kdelr2, Acsl1, Ccng1, Larp1b, Abhd2, Aldh2, Dnase1l2, Sqle, P4hb, Fut4, Gprc5a, Cdc25a, Eml1, Ctse, Sptssa, Gdpd5, Pgap2, Rab39b, Hdlbp,
Hyou1, Krt4, Ermp1, Tmed7, Selenof, Gsdmcl2, Mxra8, Kdelr3, Gsdmc4, Ern2, Myzap, Anxa3, Anxa13, Shisa5, Usp16, Pccb, B4galnt2, Ahcyl2, Ass1, Arl4d, Cnnm4, Stk39, Zfand4, St6galnac6, Anxa11,
Tcn2, Pde7b, Retreg3, Glb1, BB114814, Cdk18, Ssr1, Man2a1, Mroh4, Ttpal, Pik3c2g, Kcne3, Fkbp9, Gusb, Arrdc4, Fkbp5, Tfg, Pigr, Rhoq, Vsig1, Ssr3, Mtfr1, Atp1a1, Tm9sf3, Tent5b,
Abca5, Smpd1, Tyro3, Dnajb9, Fbxo21, Plk1, Ergic1, Ptprz1, Pglyrp1, Papss2, Liph, Tigd2, Nucb1, Lamb2, Tgoln1, Ncoa4, Tnfrsf21, Ano1, Erlec1, Pcsk7, Mup20, Mlx, Galk2, Lrrc59, Nans,
Mme, Deptor, Nell1, Slc39a11, Nudt4, Olfm4, Lgals3bp, Cited4, Ada, Odc1, Hpse, Tm9sf1, Dkk3, Slc35e1, Kcnk1, Ppfibp1, Asnsd1, B4galt6, Timp4, Tm2d1, AA986860, Sbp, Ddost, Ces2g, Galnt4,
Abcg8, Sec23ip, Mboat2, Nrdc, Stk17b, Clint1, Herpud1, Ndrg2, Srpra, Rab27a, Pcx, Cyb5b, Abhd12, Rgs2, Copb2, Pdia6, Cystm1, Paqr8, Btg2, Psca, Kpna1, Ptges, Tesk2, Iqgap2, Rasd1,
Sec23b, Mcoln2, Insig1, A130010J15Rik, Sgk1, Cd55, Rnf130, Uso1, Itfg1, Sec24d, Stim1, Tmem248, Slc44a4, Slc2a12, Isg20, Ttc39a, Slc33a1, Camk2d, Gm3336, Gipc2, Surf4, Pdlim2, Atp6v0a1, Arf4, Ripply3
